Gene set: Tetranitromethane
Species: Homo sapiens
Database: Enrichr library LINCS L1000 Chem Pert Consensus Sigs
Set type: genes differentially expressed after treatment with a drug or compound
Resource: https://maayanlab.cloud/sigcom-lincs/#/Download

Up-regulated or higher (244):
ABCA1, ACKR3, ADAM10, ADAM19, ADAMDEC1, ADGRG6, ADORA2B, ALDH18A1, ALDH7A1, AMIGO2, ANO10, AP1S2, AQP3, AREG, ARHGAP15, ARPC3, ATP10A, ATP10B, ATP11B, ATP5MG, AUTS2, AXL, BCL11A, BIRC3, BMP6,
C2CD2, C3AR1, CALR, CARMIL1, CAV1, CAV2, CCL20, CCNG1, CD14, CD200, CD34, CD40, CD59, CD83, CDC42SE1, CEACAM1, CEACAM5, CEACAM6, CEACAM7, CHMP1B, CLCA1, CLCA4, CLEC2B, CNN2, CNP,
COL1A1, COL5A1, COL9A3, CORO1C, CREB3L2, CROT, CRYAB, CTSS, CXCL5, CXCL8, CYBA, CYP1A1, DAPK1, DDX21, DEFA5, DEFA6, DHRS2, DMD, DOCK4, EDNRB, EEF1D, EIF2S3, EIF3F, EPHA3, F2R,
FABP7, FCGBP, FCGR2A, FEZ1, FGFBP1, FGFR3, FOXC1, FOXD1, FSCN1, FXYD3, GATM, GPM6A, GPM6B, GPX1, GRAMD2B, GSN, GSTP1, GZMB, HAL, HEY1, HIGD1A, HMGCS2, HOXA1, HOXD1, HSPA8,
ID1, ID3, IFI44L, IFIT1, IFIT3, IFITM2, IFITM3, IFNGR2, IKBKE, IL1RAP, IRF8, ISG15, ITGA6, ITGB3, ITM2C, KCNJ15, KCNJ2, KMO, KRT13, KRT20, KRT23, KRT5, KRT6A, KYNU, LIPG,
LITAF, LPAR6, LYN, MAL, MARCKS, MEOX2, MGAT4A, MIA, MMP1, MMP12, MPPED2, MPZL2, MRPL52, MX2, MYCL, NAT1, NDUFA8, NINJ1, NIPA2, NOTCH1, NR2F2, NR4A2, OAS1, OAS2, OLFML2A,
OPHN1, OXA1L, P2RY14, PDE10A, PDE4B, PGAM1, PHLDA1, PIK3CD, PIP, PLA2G2A, PLAC8, PLK2, POLE3, PPARG, PPP1R1A, PROM1, PRPF4, PTBP3, PTGER4, QKI, RAB11FIP1, RAB14, RAB15, RANBP2, RBM3,
RBM34, RELB, RNF125, RNF128, RNF130, RPL14, RPL26, RPL35, RPL35A, RPL36, RPL36AL, RPS25, RPS26, RPS5, RUNX3, S100A2, S100A8, S100A9, S100B, S100P, SAT1, SATB1, SCD5, SCYL3, SEC61B,
SELENOW, SERPINB3, SERPINB4, SERPINF1, SET, SLC25A14, SLC26A2, SLC31A2, SLC4A4, SLPI, SORL1, SOX10, SPINK4, SPON1, SSR2, SULT1B1, TBC1D1, TBX2, TCN1, TCTN2, TF, TFPI, TGFA, TGIF2, THAP11,
TLR2, TMEM47, TNFAIP3, TNFAIP8, TNFSF10, TOMM20, TOR1A, TRIM29, TSPAN12, TSPAN31, TXNDC9, UPK1B, USP11, UXT, VAMP8, XRCC5, ZG16, ZIC1, ZNF586

Down-regulated or lower (243):
A2M ABCB6 ABHD4 ABL1 ACADVL ADAM9 ADAT1 AGTR1 AHCYL1 AKR1C1 AKR1C3 AKR7A2 AKR7A3 ALDH3A1 ALDH3A2 ALOX5 ANGPTL2 ANXA4 ARHGAP29 ARNT2 ASNS ASS1 ATF3 AVL9 BAG2
BASP1 BCAM BEX1 C1R C1S C2CD5 CA11 CADPS2 CALB2 CAMK2N1 CD36 CD52 CDIPT CEBPB CES1 CFB CFI CHAC1 CHGA CHI3L1 CHN1 CHN2 CLU COL4A5 COLEC12
CPB1 CRABP2 CTBP2 CTH CTNS CTSA CTSK CUTA CXCL14 CYP1B1 DAXX DCLK1 DCSTAMP DDAH1 DEGS1 DEPP1 DNAJC12 DNALI1 DPM3 DPY19L1 DPYSL2 DPYSL3 DVL1 E2F2 ECM2
EFR3A EGR1 EHMT2 EIF1AY EIF1B ENPP2 EPCAM EPHX2 ESR1 FGG G6PD GALC GALNT11 GAS7 GCLM GEM GPNMB GRB10 GREB1 GREM1 GRIA2 GSAP GSE1 GSTT1 GTF2H4
HLA-DQA1 HMGA1 HOPX HPCAL1 IFRD1 IGF2BP3 IGFBP1 IGFBP6 IGHMBP2 IL17RB IL1R1 INTS6 ITPK1 ITPR3 JUND KAZN KCNJ8 KCNK1 KCNK3 KDM5D KLHL21 KLK5 LGALS3BP LMOD1 LONP1
LOX LRPPRC LSM5 MAD1L1 MAOB MAP7 MAPK13 MCOLN1 MDK MEIS1 MFSD12 MLPH MRPS2 MRPS35 MSLN MTMR11 NAV2 NAV3 NCKAP1 NECAB3 NEFM NELL2 NEO1 NFASC NPTXR
NUP85 NVL OGDH P4HTM PACSIN2 PAEP PAK1 PCGF2 PCK2 PCP4 PDGFC PDZRN3 PFKM PHGDH PIEZO1 PIK3CA PIK3R1 PLPP3 PLXNC1 PNKP PNMA8A PPFIA1 PTGIS PTP4A3 PTPN4
PTPRK RAB25 RAC2 RAD23B RBP1 RCBTB1 RETREG1 RHOBTB1 RNASE1 RNF43 RPS4Y1 RTN1 RUFY3 SCG5 SCGB1D2 SELENBP1 SELENOP SERPING1 SEZ6L2 SFTPA2 SLBP SLC25A13 SLC39A14 SLC47A1 SLC4A2
SLC7A1 SLC7A11 SLC7A8 SMYD2 SNAP25 SOX9 SPOCK1 SPON2 SPP1 SPRED2 SPTSSA SQSTM1 STC2 STK39 SUN1 SUPV3L1 SYBU SYT1 TACSTD2 TBC1D9 TGIF1 TIMM9 TMEM106B TNNT1 TPPP3
TPSAB1 TPSB2 TRAPPC3 TRIB3 TSKU TSPAN15 TST TTLL12 TXNRD1 UCHL1 UGDH USP7 VEGFA WBP2 WLS WT1 ZBTB16 ZNF12
